# CPC017 HEPG2 6H-oxindole i-10.0

Organism: Homo sapiens
Source: Enrichr library LINCS L1000 Chem Pert
Set type: genes differentially expressed after treatment with a drug or compound
Resource: https://clue.io/

Up-regulated or higher (105):
- ZRSR2 (zinc finger CCCH-type, RNA binding motif and serine/arginine rich 2)
- CLDN15 (claudin 15)
- ARFGAP1 (ARF GTPase activating protein 1)
- ZNHIT1 (zinc finger HIT-type containing 1)
- ZP2 (zona pellucida glycoprotein 2)
- ADCY2 (adenylate cyclase 2)
- LAP3 (leucine aminopeptidase 3)
- SH3BP5 (SH3 domain binding protein 5)
- ZPBP (zona pellucida binding protein)
- FAM149B1 (family with sequence similarity 149 member B1)
- DGCR11 (DiGeorge syndrome critical region gene 11)
- ATP2C1 (ATPase secretory pathway Ca2+ transporting 1)
- COL10A1 (collagen type X alpha 1 chain)
- ZYX (zyxin)
- CAPG (capping actin protein, gelsolin like)
- ARHGAP22 (Rho GTPase activating protein 22)
- POLR1HASP (POLR1H antisense, pseudogene)
- CROCC (ciliary rootlet coiled-coil, rootletin)
- JPT2 (Jupiter microtubule associated homolog 2)
- C11orf71 (chromosome 11 open reading frame 71)
- ANO10 (anoctamin 10)
- HOMER2 (homer scaffold protein 2)
- CACNG5 (calcium voltage-gated channel auxiliary subunit gamma 5)
- BAG4 (BAG cochaperone 4)
- CDR1 (cerebellar degeneration related 1)
- CACNG4 (calcium voltage-gated channel auxiliary subunit gamma 4)
- CDC40 (cell division cycle 40)
- UTP14A (UTP14A small subunit processome component)
- CPN2 (carboxypeptidase N subunit 2)
- CALU (calumenin)
- ZNF84 (zinc finger protein 84)
- CAPN10 (calpain 10)
- ZZEF1 (zinc finger ZZ-type and EF-hand domain containing 1)
- ATP2B3 (ATPase plasma membrane Ca2+ transporting 3)
- CCR9 (C-C motif chemokine receptor 9)
- REEP5 (receptor accessory protein 5)
- MVB12B (multivesicular body subunit 12B)
- DMD (dystrophin)
- NPAS2 (neuronal PAS domain protein 2)
- ZSCAN16 (zinc finger and SCAN domain containing 16)
- ATP11A (ATPase phospholipid transporting 11A)
- NMT1 (N-myristoyltransferase 1)
- CARMIL1 (capping protein regulator and myosin 1 linker 1)
- HNRNPH2 (heterogeneous nuclear ribonucleoprotein H2)
- GRM5 (glutamate metabotropic receptor 5)
- SYNGR3 (synaptogyrin 3)
- RBM15B (RNA binding motif protein 15B)
- ADAMTS7 (ADAM metallopeptidase with thrombospondin type 1 motif 7)
- GABRB3 (gamma-aminobutyric acid type A receptor subunit beta3)
- BCLAF1 (BCL2 associated transcription factor 1)
- CYP2A7 (cytochrome P450 family 2 subfamily A member 7)
- AGK (acylglycerol kinase)
- ATP2B1 (ATPase plasma membrane Ca2+ transporting 1)
- SMNDC1 (survival motor neuron domain containing 1)
- LGI1 (leucine rich glioma inactivated 1)
- IFNGR1 (interferon gamma receptor 1)
- CA4 (carbonic anhydrase 4)
- APOE (apolipoprotein E)
- CLPTM1 (CLPTM1 regulator of GABA type A receptor forward trafficking)
- CDH3 (cadherin 3)
- ZNRF4 (zinc and ring finger 4)
- CETN2 (centrin 2)
- COPZ2 (coat protein complex I subunit zeta 2)
- GUCY1B1 (guanylate cyclase 1 soluble subunit beta 1)
- NPHP4 (nephrocystin 4)
- ASPH (aspartate beta-hydroxylase)
- ZSCAN12 (zinc finger and SCAN domain containing 12)
- ERLIN1 (ER lipid raft associated 1)
- ESR1 (estrogen receptor 1)
- AHR (aryl hydrocarbon receptor)
- KCTD5 (potassium channel tetramerization domain containing 5)
- CRB1 (crumbs cell polarity complex component 1)
- CEP85 (centrosomal protein 85)
- GNAT1 (G protein subunit alpha transducin 1)
- HEG1 (heart development protein with EGF like domains 1)
- CDHR1 (cadherin related family member 1)
- SLC14A2 (solute carrier family 14 member 2)
- CEP97 (centrosomal protein 97)
- HDAC6 (histone deacetylase 6)
- CD44 (CD44 molecule (IN blood group))
- C1orf35 (chromosome 1 open reading frame 35)
- CHD8 (chromodomain helicase DNA binding protein 8)
- TSKU (tsukushi, small leucine rich proteoglycan)
- BNC2 (basonuclin zinc finger protein 2)
- ACSBG1 (acyl-CoA synthetase bubblegum family member 1)
- AASS (aminoadipate-semialdehyde synthase)
- ABCD3 (ATP binding cassette subfamily D member 3)
- ARL6IP1 (ARL6 interacting reticulophagy regulator 1)
- PAN2 (poly(A) specific ribonuclease subunit PAN2)
- SLC5A6 (solute carrier family 5 member 6)
- GLP2R (glucagon like peptide 2 receptor)
- ASRGL1 (asparaginase and isoaspartyl peptidase 1)
- ADH5 (alcohol dehydrogenase 5 (class III), chi polypeptide)
- HNF4G (hepatocyte nuclear factor 4 gamma)
- ENDOU (endonuclease, poly(U) specific)
- FERMT2 (FERM domain containing kindlin 2)
- AKR1B1 (aldo-keto reductase family 1 member B)
- CCDC40 (coiled-coil domain 40 molecular ruler complex subunit)
- PTPRF (protein tyrosine phosphatase receptor type F)
- AQP1 (aquaporin 1 (Colton blood group))
- DPM2 (dolichyl-phosphate mannosyltransferase subunit 2, regulatory)
- KNL1 (kinetochore scaffold 1)
- GTF2E2 (general transcription factor IIE subunit 2)
- UBQLN2 (ubiquilin 2)
- HOXA1 (homeobox A1)

Down-regulated or lower (23):
- ABR (ABR activator of RhoGEF and GTPase)
- ACAA1 (acetyl-CoA acyltransferase 1)
- ADD3 (adducin 3)
- ATF4 (activating transcription factor 4)
- BLK (BLK proto-oncogene, Src family tyrosine kinase)
- BMP3 (bone morphogenetic protein 3)
- CCNC (cyclin C)
- CD68 (CD68 molecule)
- COL8A1 (collagen type VIII alpha 1 chain)
- CUL9 (cullin 9)
- DHRS2 (dehydrogenase/reductase 2)
- DOCK6 (dedicator of cytokinesis 6)
- GINS2 (GINS complex subunit 2)
- GNG11 (G protein subunit gamma 11)
- ICAM3 (intercellular adhesion molecule 3)
- IL16 (interleukin 16)
- ISL1 (ISL LIM homeobox 1)
- KCNK10 (potassium two pore domain channel subfamily K member 10)
- KCTD12 (potassium channel tetramerization domain containing 12)
- NALF2 (NALCN channel auxiliary factor 2)
- NR4A3 (nuclear receptor subfamily 4 group A member 3)
- SGF29 (SAGA complex associated factor 29)
- UBE3C (ubiquitin protein ligase E3C)
